Gene set: GSE207728,GSE207808 2 V 1 C646 HUMAN
Species: Homo sapiens
Database: Enrichr library RummaGEO DrugPerturbations 2025
Study: GSE207728, GSE207808
Set type: genes differentially expressed after treatment with a drug or compound
Resource: https://rummageo.com/

Up-regulated or higher (401):
POGLUT2, SELENOW, SRPX2, TNFRSF10D, ITGA2, NAGS, WDFY4, TMEM100, HTR7, DDR1, DNAJB4, GREM2, WLS, SPATA18, PIK3R2, ARSG, IGFBP7, LGSN, NOG, SLC45A1, CITED2, CTHRC1, LCE1F, PPM1N, KITLG,
PFKFB4, MRPL41, SLC25A45, IPCEF1, NTS, NCAM2, MYOZ2, CLN8, SYT17, ARRDC4, QPCT, GPM6B, ANK3, COL16A1, ABLIM3, DPYSL4, FRMD3, FBXL15, PRSS3, CST3, IQCJ, RHOB, LYPD1, OR4E2, SERPINB2,
SORL1, FRMD5, PID1, PAPSS2, MFSD1, SGK1, PLEKHG5, EDNRB, TMEM273, AKR1C2, TNFAIP3, CNGA3, GRIA1, FRMD8, TNFRSF19, EBI3, ITGBL1, TAGLN3, HECW2, METTL27, C5AR2, GLMP, RHOH, ALCAM, TMEM200A,
BMERB1, MESP1, MVP, GAMT, PTPN22, NOL3, NOMO1, CEP85L, NALCN, GALNT5, ADRA2A, PLK2, SEMA3C, SNTB1, MMP19, CHL1, F11R, POLR2L, GPR39, COL6A2, COL21A1, BAALC, DOCK2, COL9A3, PROCR,
ZBTB7B, NGFR, XKR8, CPE, CARMIL2, ATP6AP1, DHRS3, RNPEP, PHOSPHO1, NRP1, FKBP1A, SEMA3A, OTOGL, GDF15, PYHIN1, MLPH, ITGAM, IGFBP5, SLC25A37, DCDC2C, PHACTR2, MFAP5, BMP2, OASL, MAP9,
UQCR11, IL21R, GAD1, MYLK, PLCH2, SERPINE2, USP20, MYH15, CCDC102A, MPZL3, ELMOD1, GOLGA7B, SOS1, DGAT2, ADGRB2, BRINP1, NPDC1, TENT5A, LRAT, BCAS3, RDH10, PDGFC, DUSP6, PTPRM, IL7R,
MYCBP2, SLC12A4, ABCA10, DCSTAMP, DUOXA2, PLB1, EXTL1, FZD1, TBX2, SMTN, SP100, IVNS1ABP, PLOD1, CLCA2, THSD4, TMEM238, LTBP1, CDC50A, ZNF610, DUSP4, CDPF1, ATP6V1G2, CHRNA9, SNRNP70, DUSP12,
TMA7, CYSRT1, RAPGEF4, FAM237B, PCMTD1, CYP2J2, MACROD2, XKR4, COL11A1, GPR158, AGTRAP, ACTA2, SOX4, CTSA, ISG15, LPXN, SAMD5, IL38, TBC1D9, PPP1R3C, LAMA4, DRAXIN, EHD3, TRADD, BCL11B,
MPP4, FOCAD, MRAS, PTGFRN, LOXL4, CERCAM, TRPV2, CPOX, PGK1, ZNF287, ZNF697, CEND1, MAPRE2, MMP8, TUT7, ADSS2, TBC1D17, RIMBP3B, CAVIN2, PNKD, FAM43A, POU2F2, IZUMO4, PSTPIP2, ACADVL,
MAP3K12, HS3ST1, ITIH5, CPPED1, CNIH3, OSBPL7, BMAL2, HHAT, HSPB8, MYL6, CACNA2D3, ITGB8, TDRD5, CD59, FGFBP1, HYAL3, HIP1R, HS6ST2, GPD2, ABHD6, TRMT1L, HAND2, ARHGEF3, RAMP1, C1orf94,
SIRT7, CA10, UST, ENKUR, CTSD, ZSWIM8, GDA, CARS2, PDE2A, RNF112, THSD1, GRIA3, DDA1, CTF1, BMP1, TCEAL7, CHST11, PBXIP1, UHRF2, CXCL8, ZCWPW1, ABCA7, ARLN, SLTM, ORAI3,
MCHR1, PREX1, FST, CLSTN3, CHD6, SMCO2, A4GALT, F8, DGKG, APOBEC3H, GNPTG, KYNU, COL7A1, LTBP3, VAV3, ITGA1, EDEM3, COL4A5, TIPARP, SCG2, NAP1L2, NPAS1, PMEPA1, GDNF, GPR155,
EPB41L3, C3AR1, SYT6, SUMF1, RRM2B, PRR9, SEMA7A, CFAP20DC, SLC9A7, XG, IL1RAPL1, GDF6, TIMP1, P2RX6, RIMS2, ADTRP, GAA, DYNLT3, GLIPR1, TDRD9, PROS1, HECW1, TGFA, UNC13A, TMEM35A,
GCNA, PRR5, MPZL2, PSG4, PLA2G4C, CORIN, GRN, CORO2B, PDE4C, SCN4B, B3GAT2, DCUN1D3, DKK3, PLEKHA6, PLEKHN1, GPR85, ZFPM1, MMP10, ISM1, PPDPFL, SIPA1, ARSA, FLG, MTCL1, IL13RA2,
AUH, PHLDA3, TNFSF9, NRBP2, MRPS6, COL19A1, NPY2R, ADRB1, CHURC1-FNTB, ESM1, CXCL10, HSD17B7, ST3GAL5, RETSAT, HAS2, SCUBE3, MYO3B, E4F1, AGPAT1, TBC1D19, PDPN, CD7, ANXA1, IL16, SERPINB7,
CMTM5, ARHGEF10L, THBS3, KCNF1, NEFL, IFI27L2, ACLY, SASH1, AP2A1, ACHE, CYP3A5, ZNF444, FMC1-LUC7L2, CHST7, SPRYD3, ADAMTSL1, SYT12, CXCL14, ROS1, SAMD3, ACOD1, BEX4, CCDC184, UGT2B7, ALK,
PLAUR

Down-regulated or lower (626):
NECAB1, TMEM106B, NCAPD3, CTDSP2, CNOT4, SKA1, CUL3, H2AC4, USP13, ZNF85, PDZD8, CEP135, SPATA6, NUP153, USP6NL, KIF15, ZNF273, FANCB, HACD2, KIF20A, KCTD3, H2AC7, PDE7A, NUP160, TAF2,
FBXW8, TNIP3, SMC4, CD207, EML4, HMX3, UBE2T, TUBGCP3, FNBP1, TRIM24, DUSP22, ARHGEF26, GIMAP1, RBL1, FAM228B, APOBEC3B, MEIS2, ZNF100, RFC3, RPS6KA3, CENPO, BRCA1, MAPRE1, STIL, PAPOLA,
FOXP1, TOPBP1, CCNF, CCP110, CX3CL1, NEMP2, PDGFRA, IREB2, TERT, NRGN, C21orf58, C2orf69, NPR2, RAD54L, ZCCHC24, SANBR, BOC, C18orf54, CCDC138, ZNF736, CEP192, DHDDS, PLA2G3, H2AC21, NDE1,
NRM, NCAPG, HNRNPUL1, IQGAP3, RPS6KA2, RNF157, LMNB1, MARCKS, CENPH, TM9SF4, HDAC4, MX1, EPS15, AASS, ATP2C1, PALS2, TNS2, FEM1C, DNA2, IPO8, C16orf96, NDC80, CILK1, SYNE2, NSD2,
TIMM9, ITPRIPL1, ZNF714, CCDC15, DNMT1, GINS1, CDCA5, CHEK1, PRDM16, MCM10, XPO4, UBE3A, MTR, PEG10, KIF18A, ARL5B, SLF1, ERI1, GEN1, ADNP2, PYGO1, AMER1, H1-5, MRS2, CENPN,
MCM6, UCHL5, SPAG5, TCAF1, TET2, SGCE, ASF1B, TOP2B, CYP2A7, SLC36A4, ATP11A, BMPR1A, POLK, PRELID2, CDKL1, XRCC2, NEMP1, WDR62, TPX2, CNTRL, TINAGL1, NCAPH, DIAPH3, DPYSL3, DUSP16,
TK1, CD302, ZNF492, PLXDC1, SCARA3, ATF7IP, TMPO, FANCA, GAS2L3, SLC7A11, LRP8, POLE, C8orf88, NUF2, CEP97, BAZ1B, SPDL1, SH3PXD2B, ORC6, MMS22L, H2AZ1, ZRANB3, HMX2, SSX4, PLK4,
CDCA3, DENND1B, RPIA, ZNF721, TLCD4, CDKN2C, SLC7A2, U2SURP, CENPE, TASOR, FBXO43, TADA1, ARHGAP11A, HASPIN, H2BC13, MAP2K6, FCGR2A, DZIP1, PAN3, MYEF2, UBR7, DDIAS, MSH5, WNK3, TPD52L1,
RAB27A, SIMC1, H1-3, RBMX, TTC39B, H2AC11, WDR76, WEE1, STMN1, FANCI, TCF19, ATP8B3, CLDN5, RNF26, PRKD1, HELLS, DCP1A, ZNF680, CDKN3, JMJD1C, ASAH2B, MYH10, SPC25, TICRR, CLSPN,
ENAH, ZNF559, KPNA3, ZC3H11A, C4orf46, TSHZ1, KIF20B, PGGT1B, LONRF1, ZWINT, DENND6A, BLM, CHD1, VKORC1L1, MKI67, ZNF695, SYNM, PPIP5K2, CDC45, LRRC8C, CCNB3, RAD51AP1, ZNF138, ETS1, SGO1,
MTHFD1, CENPU, REXO5, ATXN1, FCHSD2, EMILIN3, KNL1, KCNIP1, MRE11, ITGB3BP, SYNJ2, ZNF726, NUP155, LCORL, PAXIP1, RMI2, CTSC, KHDRBS1, MUC15, DTX3L, ZNF91, MYBL2, TRIB3, ELP4, SUV39H2,
PCNT, FANCM, ZNF90, SLC41A1, MAN2A1, TYMS, CSNK1G3, HADH, MELK, RTTN, DIP2C, CCNE2, GTSE1, CDK1, TUBA3C, TOP2A, NR2F1, CFAP210, MAT2A, H3C7, COCH, SHCBP1, NHS, CCDC146, SLC25A15,
BRIP1, NID1, TMED8, UBE2C, DYRK3, EPHX1, PIK3CA, ESPL1, H2BC15, TMTC1, SCD, AGO4, MTMR10, NEIL3, NUP205, EPB41L5, TAF4, OR6K3, NUSAP1, SENP1, PARP9, SHTN1, TIMELESS, FOXM1, SPIN4,
EFHD1, MCM8, KIF14, PER2, TMC7, SYNE3, CEP78, PCDHB12, SOX11, CCDC18, ALDH7A1, ZFX, ZNF519, CKAP5, TGFBR3, PFKFB3, CTDSPL2, E2F2, EGF, MCM7, PBK, GINS3, RFWD3, ZNF730, CEP72,
ABCB10, CASP8AP2, HOMER2, DTL, FAM111A, FBLN7, FOXN2, NEURL1B, SLFN11, ADGRG1, PKMYT1, ACSL1, SLC26A9, CEP57L1, ERFE, MTMR2, ITPKB, SREBF1, PCDHGB7, PPP3R1, TLR5, BEND7, TBL1XR1, TMEM209, AUNIP,
FAM111B, CNIH1, BRCA2, GSTM2, KIAA0586, CDC7, GMNN, TFDP2, ZNF107, VRK1, SYNCRIP, POU6F1, CDC6, SHMT1, ODF2L, KIF23, DICER1, ESCO2, KIF18B, WHAMM, GCFC2, MBIP, B3GNT5, PIMREG, PRR11,
CHAF1B, CKAP2, H2BC17, GNA12, PDIK1L, TEAD1, ERCC6L, IL15, ECPAS, ZSWIM6, G2E3, ICE1, MOCOS, ZGRF1, CIP2A, FMO3, RAD21, NMI, LAMB1, TCEA1, CDC25C, ETV6, RNF169, CLCN5, CDC25A,
ZNF367, POMZP3, CEP112, RRM2, OAS3, H2AZ2, TNNT3, CASP3, SMAD4, SSX2IP, CCNA2, KIF24, ALMS1, H2BC4, PLEKHS1, ZFP36L2, PRRX1, GJD3, HAUS6, H2BC21, ARHGAP19, MIS18BP1, MND1, CDK5RAP2, KANSL1,
CENPI, ZBTB10, ATP11C, FOXC2, HPRT1, RIMOC1, TLE3, FBXO5, TAOK3, FZD4, LPGAT1, TGFBR1, ARHGAP33, CDK19, EPB41L2, MTX3, TCERG1, H4C15, SERPINA10, PHF19, NUP188, KPNA2, EZH2, NUP62, ERC2,
AKAP7, TRIM59, UHRF1, MAD2L1, KIF4A, SGO2, AS3MT, CENPF, ZNF43, CEP128, POLE2, PLXND1, SF1, LBR, E2F8, ZBTB39, IFIH1, HMG20A, PARP14, GPCPD1, MFAP4, DIAPH1, APOBEC3G, PTTG1, CENPK,
H2AC14, EXO1, PPP6C, NUDT3, FANCD2, KIF11, PHTF2, SKA3, KIF2C, RAVER2, SACK1D, CFH, MCM3, CCDC134, PI15, FAXC, H2BC9, CCDC14, TBC1D31, H2AC12, SAPCD2, ASPM, SASS6, CDC25B, ZNF724,
TMSB15B, VASH2, ATAD2, RBBP4, PHC1, ENTPD1, SUZ12, ALPK1, PHLPP1, RASA4B, CERS6, MON1B, DNMT3B, ZNF257, SPRY1, STK39, SMC1A, FRS2, KAT6A, SLC7A1, RBM12B, CS, DHX33, CDCA8, DDX60L,
TACC3, SCAF8, SIKE1, GPSM2, CDK6, DCAF7, TENT4A, EBF1, TMEM131L, QKI, DEPDC1B, POC1A, CYP2R1, SHISA3, KLHL23, ATP11B, LRRC8A, ZNF704, ZNF711, PAX6, SPC24, AKNA, POGLUT3, PCDHGA10, ADAMTS16,
KIF2A, BARD1, PIAS1, YOD1, ICE2, ZFAND4, PIK3C2A, CCDC150, PSRC1, ALG10B, CACHD1, KIFC1, LRIF1, ABI2, CD44, ATAD5, ARHGEF12, DSCC1, TTK, SLC12A2, DAND5, DBF4B, SOAT1, CHML, ACBD7,
GINS2, RGMB, MPRIP, NFE2L2, PCDH18, SCLT1, ANKS6, PTBP3, JAZF1, VSIG10, NCAPD2, H2BC11, PRIM1, CADPS2, LHFPL2, CPAP, EFHC1, ERN2, ANKRD28, SLC30A6, PALLD, CCNB1, MPHOSPH9, CHSY1, SRP72,
ERLIN1
